Set: FBXW2
Species: Homo sapiens
Database: Harmonizome dataset CM4AI KOLF21J CRISPRi Gene Perturbation Atlas
Description: F-box and WD repeat domain containing 2. F-box proteins are an expanding family of eukaryotic proteins characterized by an approximately 40 amino acid motif, the F box. Some F-box proteins have been shown to be critical for the ubiquitin-mediated degradation of cellular regulatory proteins. In fact, F-box proteins are one of the four subunits of ubiquitin protein ligases, called SCFs. SCF ligases bring ubiquitin conjugating enzymes to substrates that are specifically recruited by the different F-box proteins. Mammalian F-box proteins are classified into three groups based on the presence of either WD-40 repeats, leucine-rich repeats, or the presence or absence of other protein-protein interacting domains. This gene encodes the second identified member of the F-box gene family and contains multiple WD-40 repeats. [provided by RefSeq, Jul 2008] (NCBI Entrez Gene Database, 26190)
Set type: gene perturbation
Association: gene-gene perturbation associations by differential expression of gene A following perturbation of gene B
Measurement: gene expression by RNA-seq

Increased expression (187):
ITGA8, LOC124901449, HS3ST6, DNAJC5B, ALDH3B2, CEL, FFAR4, OXER1, TMPRSS11A, KCNE4, ABCA4, NMUR1, CSAG1, TRAPPC13, CCDC170, CPNE8-AS1, SLC22A25, KCNMB1, OOSP4B, GPR20, DAO, TMPRSS13, SLC5A7, OR11H4, CD6,
SIX2, IL12RB1, GDA, TUBA3E, TNFRSF19, THPO, ZNF503, OR52A5, SPDYE11, LACRT, GPR21, OR2AJ1, NUGGC, TNFSF18, ADH1B, PDE7B, TKTL2, FOXI1, ADTRP, GRXCR2, GLUD2, CRB1, PRELP, CD1C, NPIPA8,
ESM1, TMPRSS7, C1QTNF9B, SLC2A5, C20orf202, CEACAM6, SPRR2F, MGAT4D, ARID1A, IRAG2, TMEM275, GPRASP3, TMEM273, SMIM35, CD8B2, C1orf232, ANKRD42-DT, LY6S-AS1, CYLC1, ASB4, BDKRB1, C10orf67, INAFM2, TLR8, PGC,
MIP, APOBEC1, KLRF2, CFAP45, SLC12A3, PIWIL1, OOSP1, GPR83, DYNAP, LRRN4CL, GATA6, GATA3, LY6K, LOC124906892, HLA-DRB5, BCL2A1, OSM, APOC2, CLEC4D, HUS1B, HSD17B2, TRIM50, SNAPC4, PCDHGA2, SLC6A13,
PKDREJ, OR9Q1, RPA4, GLYATL3, CDC20B, CERKL, HHATL, PTGIR, FAM177B, AGXT2, TAT, CYTH4, CSF1R, MYLK2, DEFB135, HPGDS, C22orf31, GOLGA8K, OR52N5, GPR62, OTOP3, MS4A1, IL1B, CYP26B1, TTC16,
SAMD5, VSTM4, NR5A1, PRH2, PRSS57, PASD1, FGF10, GPBAR1, RPEL1, OR56B1, TMEM86A, ITIH1, KIAA1755, CLCNKB, MAGEA12, PIK3R1, GALP, PRG2, SPNS3, CEACAM21, CHRM4, MT1A, TAS2R13, TAS2R10, DNAJC22,
SUN3, NUTM2F, MRC1, ATOH1, TSLP, GGACT, CNTD1, GAPVD1, CDHR5, SERF1A, ALOXE3, TOR3A, FAM114A2, SPRTN, LSS, DPY19L2, LARP7, ARRB1, SLC15A2, GSTZ1, PACRGL, PTGER4, MAP3K3, PAFAH2, AKAP1,
BCAR3, DIAPH3, LRRC8B, DYNLL2, TMEM179, MLPH, LRGUK, NFKBIL1, CCNB3, RHOJ, PYY, PTGFRN

Decreased expression (80):
- GABRB1 (gamma-aminobutyric acid type A receptor subunit beta1)
- CD47 (CD47 molecule)
- TXN (thioredoxin)
- RBMX2 (RNA binding motif protein X-linked 2)
- ATG16L2 (autophagy related 16 like 2)
- METTL26 (methyltransferase like 26)
- COA7 (cytochrome c oxidase assembly factor 7)
- IL4I1 (interleukin 4 induced 1)
- POU3F2 (POU class 3 homeobox 2)
- PRAM1 (PML-RARA regulated adaptor molecule 1)
- SPINK6 (serine peptidase inhibitor Kazal type 6)
- CD8A (CD8 subunit alpha)
- RIMBP2 (RIMS binding protein 2)
- DNAH7 (dynein axonemal heavy chain 7)
- USP50 (ubiquitin specific peptidase 50)
- TNMD (tenomodulin)
- SOX30 (SRY-box transcription factor 30)
- SLC25A41 (solute carrier family 25 member 41)
- MUSK (muscle associated receptor tyrosine kinase)
- CXCL2 (C-X-C motif chemokine ligand 2)
- RORC (RAR related orphan receptor C)
- SLC46A3 (solute carrier family 46 member 3)
- GDPGP1 (GDP-D-glucose phosphorylase 1)
- CIMAP1B (ciliary microtubule associated protein 1B)
- TAFA1 (TAFA chemokine like family member 1)
- XIRP2 (xin actin binding repeat containing 2)
- GDPD3 (glycerophosphodiester phosphodiesterase domain containing 3)
- MROH5 (maestro heat like repeat family member 5 (gene/pseudogene))
- IL1R1 (interleukin 1 receptor type 1)
- IFNL4 (interferon lambda 4 (gene/pseudogene))
- C2CD4B (C2 calcium dependent domain containing 4B)
- CBX8 (chromobox 8)
- AMIGO1 (adhesion molecule with Ig like domain 1)
- CLDN34 (claudin 34)
- ZNF541 (zinc finger protein 541)
- GNA15 (G protein subunit alpha 15)
- CATSPERH (catsper channel auxiliary subunit eta)
- TMX1 (thioredoxin related transmembrane protein 1)
- FBXW2 (F-box and WD repeat domain containing 2)
- RERG (RAS like estrogen regulated growth inhibitor)
- MAMSTR (MEF2 activating motif and SAP domain containing transcriptional regulator)
- PGAM2 (phosphoglycerate mutase 2)
- CNGA4 (cyclic nucleotide gated channel subunit alpha 4)
- SPATA32 (spermatogenesis associated 32)
- DDTL (D-dopachrome tautomerase like)
- OLIG1 (oligodendrocyte transcription factor 1)
- ORM2 (orosomucoid 2)
- SLC35A1 (solute carrier family 35 member A1)
- ZNF18 (zinc finger protein 18)
- SFN (stratifin)
- TNS4 (tensin 4)
- SBK2 (SH3 domain binding kinase family member 2)
- RLN2 (relaxin 2)
- GNB3 (G protein subunit beta 3)
- ELAVL1 (ELAV like RNA binding protein 1)
- NCOR1 (nuclear receptor corepressor 1)
- LYSMD4 (LysM domain containing 4)
- RPN1 (ribophorin I)
- XPA (XPA, DNA damage recognition and repair factor)
- THADA (THADA armadillo repeat containing)
- C19orf73 (chromosome 19 open reading frame 73)
- SIK2 (salt inducible kinase 2)
- CBARP (CACN subunit beta associated regulatory protein)
- CSRNP2 (cysteine and serine rich nuclear protein 2)
- SMIM12 (small integral membrane protein 12)
- PPAN (peter pan homolog)
- TNS1-AS1 (TNS1 antisense RNA 1)
- CD96 (CD96 molecule)
- PCDHA11 (protocadherin alpha 11)
- ATP6V0A4 (ATPase H+ transporting V0 subunit a4)
- SLC9B1 (solute carrier family 9 member B1)
- TMEM35A (transmembrane protein 35A)
- FKTN (fukutin)
- PPP2R5E (protein phosphatase 2 regulatory subunit B'epsilon)
- HIPK4 (homeodomain interacting protein kinase 4)
- ARHGAP44 (Rho GTPase activating protein 44)
- ALKAL2 (ALK and LTK ligand 2)
- ANXA7 (annexin A7)
- SON (SON DNA and RNA binding protein)
- COPA (coat protein complex I subunit alpha)
